CPC006 A549 6H-pik-90-10.0
Homo sapiens, Enrichr library LINCS L1000 Chem Pert

Set type: genes differentially expressed after treatment with a drug or compound
Resource: https://clue.io/

Up-regulated or higher (53):
- DST (dystonin)
- ADCY3 (adenylate cyclase 3)
- GABBR2 (gamma-aminobutyric acid type B receptor subunit 2)
- PTMA (prothymosin alpha)
- ZNF821 (zinc finger protein 821)
- UBR5 (ubiquitin protein ligase E3 component n-recognin 5)
- CAPN1 (calpain 1)
- HK1 (hexokinase 1)
- DHX9 (DExH-box helicase 9)
- PAGR1 (PAXIP1 associated glutamate rich protein 1)
- ATP2C1 (ATPase secretory pathway Ca2+ transporting 1)
- ACO2 (aconitase 2)
- CA14 (carbonic anhydrase 14)
- CAPN10 (calpain 10)
- EIF3A (eukaryotic translation initiation factor 3 subunit A)
- GPER1 (G protein-coupled estrogen receptor 1)
- PCDH1 (protocadherin 1)
- TLN2 (talin 2)
- AGK (acylglycerol kinase)
- OXA1L (OXA1L mitochondrial inner membrane insertase)
- CD3E (CD3 epsilon subunit of T-cell receptor complex)
- ATF4 (activating transcription factor 4)
- ALG12 (ALG12 alpha-1,6-mannosyltransferase)
- CASP10 (caspase 10)
- CD33 (CD33 molecule)
- BHLHE40 (basic helix-loop-helix family member e40)
- NRP2 (neuropilin 2)
- PDLIM2 (PDZ and LIM domain 2)
- NPR2 (natriuretic peptide receptor 2)
- ZNF83 (zinc finger protein 83)
- ELK1 (ETS transcription factor ELK1)
- CGREF1 (cell growth regulator with EF-hand domain 1)
- GCAT (glycine C-acetyltransferase)
- MAPKBP1 (mitogen-activated protein kinase binding protein 1)
- CD40 (CD40 molecule)
- FRS2 (fibroblast growth factor receptor substrate 2)
- HDAC6 (histone deacetylase 6)
- ARHGEF17 (Rho guanine nucleotide exchange factor 17)
- CALU (calumenin)
- ARFRP1 (ARF related protein 1)
- NPRL3 (NPR3 like, GATOR1 complex subunit)
- GTF2H3 (general transcription factor IIH subunit 3)
- BIRC2 (baculoviral IAP repeat containing 2)
- VCL (vinculin)
- CELF2 (CUGBP Elav-like family member 2)
- HTRA2 (HtrA serine peptidase 2)
- ELP4 (elongator acetyltransferase complex subunit 4)
- PRP4K (pre-mRNA processing factor kinase PRP4K)
- BRD4 (bromodomain containing 4)
- GBE1 (1,4-alpha-glucan branching enzyme 1)
- CUL5 (cullin 5)
- MAP2K2 (mitogen-activated protein kinase kinase 2)
- CA4 (carbonic anhydrase 4)

Down-regulated or lower (33):
AAK1, AGRN, AQP1, AZGP1P1, BCR, BZW1, CALU, CENPC, CLDN7, DNTTIP2, EIF4B, EML3, HADHA, IFNA2, IPO7, ITCH, KCNJ12, LDLRAP1, LILRA6, LPGAT1, NALF2, NR2E3, OGT, OR1D2, PHKB,
PLXDC1, PLXNA1, PRDX6, PRPF18, RFPL2, RPL18, SH3BP5, XBP1
